Cell-essential genes in SJNB-6
Homo sapiens, BioGRID ORCS

Genes with a Scaled Bayesian Factor (BF) greater than 0 were identified as fitness genes (hits) for this cell line in this CRISPR screen. The modified BAGEL analysis computed gene-level BFs by the sgRNAs by averaging them instead of summing them. A 5% FDR threshold was used.

Cells: SJNB-6 (Neuroblastoma Cell Line)
Setup: Timecourse, 14 Days
Phenotype: cell proliferation
Library: Human CRISPR Library v.1.1 (CRISPRn, knockout, Cas9)
Format: Pool, negative selection
Genes scored: 17995
Analysis: BAGEL
Hit criterion: Score.1 (Bayes Factor) > 0.0
Study: Behan FM (2019), PMID 30971826

Hits (1536):
SNRPG USP17L5 RPL31 RPL32 CHMP4B RPS12 LSM3 PHB2 POP5 SRP54 RPA3 YRDC PSMD11 WDR74 NEDD8 RPS23 ABCE1 SNRPD3 LYRM4 NIFK RPS8 AURKB MYCN RCC1 RAN
CSE1L KIF23 WDR33 RPL3 RBMX RPS14 GPX4 UBL5 RPS3 RPS28 RPS18 RPL37A RPL15 RPL13 RGPD6 POLD1 NPIPA5 SNU13 FAM86B1 CDC27 BCL2L2-PABPN1 IMP3 H2BC7 NXT1 RTF2
MAGOH DDX56 RRM1 DARS1 RUVBL2 RPL8 HSPA9 PSMB3 RPL36 PGAM4 PRELID1 PMF1 CDC23 RAD51 DYNC1I2 EEF2 DTL MED6 ATP2A2 ORC6 PHB1 MAD2L1 DHDDS KIF11 ABCB7
MFAP1 ATP6V0D1 RPL23 XAB2 ANAPC10 RPS19 EIF4A3 ECD NUP155 PAFAH1B1 RRN3 RPL18A CCND1 RPL30 H2AC14 RPL22 ESPL1 IARS1 PRELID3B GAPDH CCNK H2BC3 PUF60 NCBP2 RANGAP1
RPL26 XRCC6 EIF3F PFDN6 UBE2M AARS1 SRSF2 U2AF2 SRSF7 CDC20 POLR2A MCM3AP NUTF2 GPN2 RPLP1 MARS1 POLR2B TOP3A SNRPD1 AQR PSMB1 SF1 EIF3B DYNLRB1 PSMA6
EXOSC3 PLK1 CCT4 COPB2 SF3B5 RPS21 THOC2 RPS15 CIAO3 POLR3A IGBP1 ERCC2 NUBP1 ARL2 PSMA2 POLR3B SNRPE SARS1 CENPM ISL1 CDC7 VCP LSM2 POLR1F ANAPC1
RPL10A PSMG4 SNRPF PCNA HINFP CPSF3 RPP25L SS18L2 CDK1 PCID2 RPL36A GTF2E2 LSM5 IPO13 NSL1 TTC27 QARS1 MED20 MCM2 UBA52 SRSF3 RPL34 RPS20 RACGAP1 SYMPK
ERH NUS1 PSMA3 RASA4 RPAP1 DTYMK RPL5 PPWD1 SDE2 RPS11 NEDD1 PSMA1 NOL6 NRDE2 SPC25 EPRS1 SF3A3 SRP19 PRPF38A CDIN1 RPL17 SACM1L PRPF38B U2AF1 SF3B4
CTDP1 PPIL2 RINT1 PRKRA PMPCB SRSF1 PSMB6 GTF2A2 CHMP2A LTO1 SPDL1 SNRPA1 NSF LSM4 LCE1E TSLIG1 DONSON TOP2A RPL27A GINS1 CCT6A OGT LONP1 PSMB5 SMU1
TUBGCP4 COPS5 ERCC3 SART3 SEM1 BRF2 TCP1 PSMB2 WDR77 ACTR2 ATP6V1E1 RBM25 HAUS1 EFTUD2 RCL1 INTS9 GSPT1 MAK16 DAD1 RPS27A DHX37 TICRR COPB1 RPL11 CCT3
RPP38 RBM14 UFD1 LARS1 KAT8 RBBP4 MEPCE PRPF4 H2AZ1 INTS6 POLR2F POLR2E POLR2C PABPC1 WDR70 SMC4 NKAP LDB1 MCM6 CARS1 BCLAF1 TRA2B CENPW ZNHIT2 SEH1L
NARS1 RTEL1 CDK9 CENPK USP39 VRK1 EXOSC4 IPO11 PAK1IP1 TSR2 RBX1 SUPT16H DDX47 DCTN4 PKMYT1 SNRPD2 ATP6V0C RPL19 CHMP6 ZPR1 RABL2A YARS1 RBBP5 WDHD1 CDC123
RPS5 UTP20 EXOC3 CHEK1 MCM5 LSM7 MED11 PRIM1 SF3B6 SRBD1 ISCU MRPL34 PSMD12 EEF1A1 PWP2 SMG6 CLNS1A RPS7 NAA50 NCAPD2 EIF3I SNW1 SEC13 HMGCS1 FAU
SMG5 RACK1 CDC73 POLR2L TSG101 LAS1L INTS11 RPL18 SMC3 KNL1 CRNKL1 USPL1 GUK1 SSU72 POLR2H MIS12 UBA1 CHAF1B CDC45 SNRNP70 BRF1 SKIC8 RPSA MAGOHB SAE1
CCT8 XPO1 WDR1 CDK11A EIF2B2 MPHOSPH10 LUC7L3 DDX20 RPA2 BUD23 RRP9 WDR82 RPS15A ELP6 TRNT1 THOC3 DDX10 METTL16 TBP GINS4 TUBGCP3 RPL23A RPS9 AAMP CTR9
SIN3A GTF2E1 ATRIP DDX54 GNL3 RPA1 KIF14 MED14 MED4 TINF2 PSMC6 CDC16 DHX16 GGPS1 BNIP1 DHX9 POP7 TRMT112 RPS16 NOP56 SEPHS2 PCBP1 PPP2R1A NDOR1 SPCS3
EXOSC9 RBM22 CIT NCBP1 MED28 RFC5 XRN1 HNRNPH1 PRPF19 BUB3 POP4 SDHC SSX4 RPF1 FDX2 DKC1 POLR2D MED31 RPP14 RFC4 KRTAP5-10 EIF4E PSTK PHAX NUDT21
EIF2S3 HCFC1 GINS2 PAM16 WDR46 RPL6 CIAO2B H3C13 AFG3L2 CHCHD4 YBX1 SDAD1 EIF3D PSMD2 GMPPB USP5 ZBTB35 PSMC3 HAUS6 NUP98 DNAJA3 TRAPPC8 WDR75 RPLP2 CDC5L
PSMD3 VARS1 NUP133 H2BC9 PSMC2 UBE2I DOHH SETD1A GABPA CKAP5 BYSL RBMXL1 SSRP1 TBL3 PSMC4 CSTF3 CLP1 SRSF11 RRM2 POLD2 CCT7 RRS1 PDCD7 BIRC5 CIAO1
EIF2B4 MDN1 SMC1A PLRG1 PSMB4 PPIL1 DGCR8 HEATR1 ELOB TUBGCP6 HNRNPK RPL7L1 H2AC17 EXOSC2 XRCC5 SNRPB SNRNP40 NSA2 RPS13 GTF2B TOMM40 PSMD14 GEMIN8 KANSL2 TRAPPC2
DDX59 FCF1 FDPS CPSF2 FARSB MOCS3 IFITM3 ANKLE2 TMA7 TPR DPH3 SPOUT1 STX5 NOP16 H2BC4 SRPRA TUBG1 PSMA7 EIF6 MAT2A ACTR10 HNRNPA1 TAF10 GRPEL1 NRF1
POLR1C DUT EIF5A NUF2 TXNL4A COPS2 UPF2 SNAPC4 CTCF SNRNP27 CEP192 ISG20L2 COPA TRAPPC1 SYF2 CFAP298 POLR2I PISD POLR2K RPL7 HAUS7 DDX41 PRC1 MAX CMPK1
RPS19BP1 LETM1 GRWD1 ELP4 NOL9 UXT MTBP EIF2B3 PTPN23 EIF3A NUP50 UBR4 SPRTN TXNL4B ATR DHX15 ORC4 TPX2 CRCP GARS1 RBBP8 BCAS2 WDR12 GTF2H2 SCFD1
NDUFAB1 PRPF8 RPF2 THOC5 ATP5MG RNF20 AP2S1 DHFR2 TBCD BMS1 PSMD4 TUBA1C TOPBP1 ORC1 GMPS MMS22L ABT1 MZT1 CSTF1 EIF5 CENPE EXOSC7 TUBGCP2 UTP25 ATP6V1B2
PRPF40A TIMM9 CCT2 NUP160 EIF1 ALYREF EIF2B5 HJURP PPIL4 DDX21 INTS8 GTF2H4 POLR3C COPZ1 HAUS3 RPS6 RPS2 BOP1 GTF2IRD2B WDR43 RIOK2 SLU7 RRP1 PRMT1 ETF1
TOP1 DROSHA PMF1-BGLAP RPL21 GTF2H1 UPF1 WARS1 RFC3 ACTR1A PABPN1 HYPK LTV1 SNAPC3 GABPB1 ALG2 ALG11 GGTLC2 RBBP6 DENR POLR1B PPP1CB TANGO6 CSTF2 RNPC3 TSEN2
STX18 NGDN PPP1R10 RPL14 THG1L HNRNPL GTPBP4 POLD3 NIP7 ATP6V1A PLK4 LARP1 SF3A2 DIMT1 MMS19 DNAJC17 DSN1 SLC35A1 GEMIN6 PSMG3 RPL13A SF3B3 NUP85 SNUPN PPP1R8
SNAPC2 RMI1 EXOSC5 DDX18 VPS25 ELP2 PMPCA RPL4 UBB FIP1L1 DYNC1H1 EED PNN U2SURP ATP6V1C1 RIOK1 DEFB103B TAF1 ZCCHC9 NVL UBTF GPKOW KRTAP5-11 PES1 EEF1B2
RAMAC NHP2 SNRNP200 ANAPC4 PSMB7 CDAN1 NAT10 RABGGTB NAA38 TOMM22 ALG1L1P TARS1 TFIP11 TIMELESS RSL1D1 RPS24 RSL24D1 DBR1 ABCF1 POT1 CENPA MAP1LC3B LCE2A AKIRIN2 PSMA4
DHX36 TXN PFDN2 HTATSF1 RNF113A CCNH YAE1 ARMC7 GEMIN7 MCRS1 WDR36 SGO1 DUXA MCM4 SAP18 GFER RARS1 VCX2 ARGLU1 SON ENY2 WDR3 NCAPH ELOC COX17
MCM3 RTCB TRRAP RRP7A INCENP HSPD1 RPL12 DDX27 PPP4C WDR18 CTC1 ATF4 THAP1 TAF2 MAD2L2 RNMT ELP1 PSMD1 MED27 RBM8A KRTAP4-11 NUP54 PDRG1 SNAPC1 NUCLEOLIN
INTS5 NUP88 KIN KRT86 NOL10 NOPCHAP1 VPS72 EIF2S1 PDCD11 RHEB LIN52 KRTAP5-6 SUPT5H SEC61G NOP14 UTP15 ZNF407 HSCB POLA1 ISY1 MED17 MRTO4 RPL38 NAA15 TSR1
SMS TPI1 POLA2 ESS2 ZMAT2 TUBA1B EBNA1BP2 EIF1AX YJU2 SF3A1 TTI1 SUPT6H ZNHIT6 RPP21 RMP24 NUDC EIF3C TNPO3 RMP64 DCP2 SMARCB1 FECH TMEM183A TBC1D3F POTEM
DDX6 PYROXD1 DDX49 TUBB CDC26 SRRT DEXI H2AJ EIF3E ATL2 TRAPPC3 TAF8 TERF1 KPNB1 THOC7 POLR1A FBL PCM1 PPAN ELL LCE2C NOP9 NMD3 GGTLC1 SRCAP
TIMM44 GTF2H3 NLE1 DDB1 PTMS GPN1 NUP214 NDC80 RHOQ UBA3 WDR5 MYBBP1A SEPSECS PGD PRR13 ATP6AP1 GOLGA6A KIF4A ALDOA NOL7 AKR1D1 UBA2 HAUS4 NUDT4 H2BC13
DDOST ZNG1A MRPL35 TEX10 LCE1F MTREX MED19 RRP12 TIMM13 SSBP3 NAA10 ZNF492 OSGEP HSPA8 DHX8 GLE1 KRTAP5-1 TUBGCP5 NPM1 PSMA5 BUB1B DCTN5 RAD1 GPN3 TSEN34
PRPF18 ZC3H13 TUT1 COXFA4 MED12 ANAPC5 SSB GAR1 VIRMA RAD21 FBXO5 VCX EXOSC8 PCF11 ICE1 MED9 RNGTT FAM25A RPP40 NUP43 ATP6V0B PPP1R14B ANAPC2 EIF3J RAE1
TIMM10 DBF4 ZNF705D LENG8 TAF12 NSMCE3 CTNNBL1 ELP3 NUMA1 KANSL3 BRIX1 AP2M1 CHCHD3 GATA3 CHMP3 MSI2 LDHA UTP11 THAP5 MCM10 VCY NOC2L OSBP TAF7 ANAPC11
AHCTF1 RPL27 POLR2G PAXBP1 ERVW-1 TRIAP1 UPK3BL1 SUZ12 VHL GINS3 TTC1 INTS2 GTF2H2C TWF1 METAP1 RFC2 HAUS5 SMC2 PSMC1 ARCN1 TRAPPC5 PRPF6 ANLN CWC22 IDI1
NCAPG UBE2V1 FAM32A LARP4 CTU1 SMNDC1 HMGA1 RPP30 CSNK1A1 MTRR H3-4 PDCD6IP MED10 SHQ1 729574 SMG7 PSMD13 RRP15 MRPL36 H2BC6 POLE2 CDC42 THOC1 NPAT NELFB
ZBTB17 HGS RTF1 SPDYE1 INTS1 AURKA CENPC HDAC3 SRFBP1 KRR1 FNTA TSEN54 RABGGTA GBF1 SPCS2 PKM RBM17 RAB7A AFG2B FSAF1 ZNG1C INTS7 LCE2D EXOC8 KANSL1
SF3B2 NUBP2 DHX33 NDUFB9 NOP53 H2BC15 RNF103-CHMP3 BLM MED21 MASTL ISY1-RAB43 TOMM20 DMAP1 NOB1 KCMF1 YJU2B SRRM1 UTP18 NUP205 FARSA DCTN6 TTF2 GNB1L SRPRB UQCRH
PWP1 POLR2M BNIP3 PCBP2 CCT5 XRN2 CCDC12 CRIPTO H3C14 ADSS2 MRPS10 DYNLL1 TRAIP NUFIP1 CRCT1 NAA20 NDUFB3 SMC6 BAK1 CMTR1 KIFBP UTP4 MED18 MTRF1L SKA1
XAGE3 TTC4 TTK AP3S1 DDX46 SFPQ SRP68 POMP KRTAP21-1 MED7 DDA1 FNTB RBM19 KRTAP10-4 PSMD7 CDC6 SMC5 TSLIG3B EIF3M INTS3 PGAM1 LIN9 CKS2 OCM2 AK4
H2BC8 TAF5 SETD2 GEMIN4 NDE1 MYBL2 TRNAU1AP CENPT POLE UBE2D3 CENATAC NAPG CCNL1 URB2 ELP5 SCGB1C1 SLBP PPA1 POTEI PNKP EIF2S2 DDX24 EXOSC6 CCDC59 NHLRC2
BTBD7 RPS25 DDX11 PPCS ARF6 MRPS14 BUB1 AFG2A GOLT1B EGR2 RNPS1 ZNF335 KDM2A PPP1R7 AP1S2 HMGCR ELAC2 RFT1 TYRO3 SDHD USP8 RPL35 OPA1 CDC37 ATP5F1A
SNAPC5 KCTD9 NPLOC4 NPL POLR3F LSM11 DNAJC9 DCTN2 CEP55 NOC4L SNRPC ACTR6 NDUFC2-KCTD14 DNAAF10 GEMIN5 SNRNP35 PRAC1 E4F1 RPUSD4 UBE2C TTI2 INTS4 RAB1A MRPS21 PIGY
PSMD6 PPP1R11 FBLIM1 CCDC25 RBM39 EZH2 NOLC1 SMARCE1 CENPN USP36 CCDC174 NACA LCE1A EIF5AL1 PGBD3 TTC7B B3GALNT1 ATP6V1F METAP2 SNX6 SUDS3 LSM6 ADAR BUD13 YKT6
DAP3 SAP30BP USP37 ANKRD65 URM1 EXOC2 RFC1 VTI1B CDCA5 ZMAT5 EFL1 PRPF39 URI1 CLEC18C NOM1 KARS1 ZNHIT1 CACTIN POLR3E ABHD17A SBDS LIMS3 RPLP0 RPE H2BC11
TLK2 TRAPPC11 IST1 RPL28 IMP4 VCF2 BCL2L1 GTF3C2 CENPL GTF3C3 POU5F1 COPS4 TARDBP BACC1 SSX3 FXN ORC5 MED29 NOP10 NOL12 SLC25A5 BANF1 CAMSAP3 URB1 MPHOSPH8
SFSWAP RPN2 WBP1 AIFM1 AZI2 KRTAP12-4 PRMT5 TONSL RPAIN KRT83 REV3L MED26 AK6 RPL24 LSG1 CD8B CINP SINHCAF RBM48 TRMT6 MRPL24 ABRAXAS1 RPAP3 TGS1 GEMIN2
DCTN3 DNAJC8 CELSR2 PRAMEF6 LIMS4 DNTTIP2 CLASRP KCNJ12 YWHAZ GTF2F2 ARF4 ZCRB1 BTF3 INTS15 PPP2R3C CLTC HMGCLL1 DEFB129 CUL3 RSPH9 RPN1 KRTAP9-4 EP400 PPP2R5E CEP350
BRD1 LRRK2 TFB2M TOE1 TRIM49D1 TTF1 MRPL17 CNTNAP3B GNL2 TBCC RPAP2 NUP62 PGK1 VPS18 NUDCD3 TMEM258 RAD9A MCM7 DENND10 ARHGEF38 DNLZ ZNF236 SRP9 TBCA KDM8
SLC30A9 ALG14 KMT2D SLC25A38 MRPS18A OGA MTIF2 UBA6 NRBF2 ZC3H11A GTF2A1 ATP5PB CPSF4 SPATS1 RALA KTI12 KAT7 PGGT1B DDX55 MANBAL PELP1 ATP6AP2 UTP14A USP10 TFRC
PHF5A HMGB3 NKAPD1 TPRKB EWSR1 MRPS5 LRRC71 DDX5 HNRNPC EIF3L CCNYL1 TCP11X2 REM1 PNISR RASD2 RWDD4 CUL2 WEE1 TRMT61A PAIP1 UROD HAUS2 COX7B OIP5 RBM33
TRPM7 CEBPZ BMP8B NCF1 WDR55 ZNF574 MAP2K7 HSPA5 GTF3A MCTS1 HPF1 MRGBP EIF4G2 TELO2 BTAF1 GABARAP LARP7 TP53RK MAEA MCMBP SASS6 CCNA2 PAPOLA ADSL RMI2
PARN ASH2L POLR1D TDG ARPC3 AKTIP CBLL1 EXOC1 TAF1B VMP1 HSP90B1 RALGAPA1 PINX1 ANKRD52 ADH5 COX6A1 ZFP36L2 PRAMEF5 RAB1B FAM133B MTOR GMNN CLSPN ASIC1 ACAP2
H3-5 ATMIN HPCAL1 NUTM2F NCKAP5L PSMD8 INO80 ZNF791 VEZF1 EEFSEC AASDHPPT COPE RBM42 ATP5MGL UBQLN4 H2AC20 EMC8 EXOC7 PCGF1 DHX38 ARL4A MMP23B PCNP HEXIM1 NIT2
ATXN10 MAFG TGIF2 METTL5 CST4 KRTAP4-2 MEIS3 SOX30 SMG1 LRP8 TUBG2 C4orf46 PLAC9 RBMX2 UBAP2L FAM91A1 BAMBI KRTAP5-8 AATF MIS18A HSD17B7 SPRR1B TBCB DCAF6 AGAP7P
POTEJ RNF11 NUP188 CDT1 ARHGEF5 UBE2N TMX2 MRPS17 WAPL YIPF3 PA2G4 NDRG3 DCAF15 EIF4H GPS1 ZNF212 NDUFAF4 GTF2F1 FAAP24 DRICH1 MTG2 FTSJ3 DDX51 UBAP1 NBAS
GOT2 SRP72 PGS1 RAC1 ALKBH3 TRAM1L1 PRDX2 EIF4B CDK7 IGLON5 GLRX IL9R SAMM50 COQ4 TIPIN INO80B FBXW11 LIG1 STRADB CTAGE9 LCE2B ATP11B ASCC3 APIP PLEKHM1
AK2 EIF3K SLC35B1 SDHB INTS14 FCGR1A KRTAP4-7 ATP5MC2 PML NOL8 PER2
